Organism: Homo sapiens
Source: Harmonizome dataset LINCS L1000 CMAP Chemical Perturbation Consensus Signatures
Set type: small molecule perturbation
Association: gene-small molecule associations by differential expression of gene following small molecule perturbation
Measurement: gene expression by L1000 assay

Decreased expression (1):
- NFKB2 (nuclear factor kappa B subunit 2)

Gene list: SKF-82958
